Perturbed factor: Mef2d (DataSet_11_080)
Species: Mus musculus
Database: KnockTF
Method: differential expression after knockdown or knockout of a transcription factor or cofactor; direction is not given

Most changed genes, in the source's order (500):
Serpinb9e Glipr1 Selp Cck Ca2 Igfn1 Serpinb9f Snrpf Ces2c Dync1i1 Actn2 Ablim3 Sfn Myh7 Rps10 Idi2 Nmrk2 Lrrn1 Vmn2r25 Serpinb7 Padi2 Rnf128 Necab1 Slc10a4 Fn3k
Tac4 Pin4 Psmg1 Slc16a4 Serpinb9b Nabp1 Macc1 Or8u10 Plekhb1 Pop5 Adam8 Cav3 Inpp5j Sema3d Serpinb9d Tmem182 D030056L22Rik Fam78a Psg28 Best3 Mcpt8 Hpgd Galnt6 Acox2 Or52r1c
Cpa1 Mef2d Fbxo5 Afap1l1 Cacna1s Casq2 Myh8 Ubash3b Grsf1 BC061237 Dsg3 Tufm Or4a79 Fst Prrg4 Csrp3 Klra8 Apobec2 Vmn2r9 Mss51 Bpifb9a Rbm3 Spmap1 Myoz2 Rgs11
Plcd4 Bace2 F11r Adh5 Catsperg1 Eif4a3 Serpinb9g Nebl Nkiras1 Nrk Mypn Themis Bhmt Lbr Or51q1 Gpr15lg Prl3d1 Fgfbp1 Erbb3 Mest Kif18b Ahcy Hmmr Tmem14c Aox1
Sucnr1 Yipf7 Nol10 Tekt5 Akirin1 Ca9 Ticrr Ccna2 Pfn2 Fsd1l Mapk11 Itgb1bp2 Ppm1g Asah1 Myl2 Klhl5 Vmn1r179 Or2aj4 Ca1 Itgb8 Or52n4b Gprc5c Akr1c14 Casq1 Usp17la
Cdca3 Or6c8b Fmo2 Pcdhac2 Cbr1 Vmn2r69 Hsp90aa1 Ucma Vmn2r87 Cd1d1 Dhrs7c Bub1 Higd1a Kif4 Cstf2 Dnajb6 Nptx1 Ncs1 Fmnl1 Crabp2 Loxl2 Insl3 Myf5 Gm4884 Or52s6
Or5ac23 Vmn2r51 As3mt Fry Zfp953 Sfrp4 Postn Pbk Tppp3 Ldhb Lctl Nr4a2 Tmed9 Mki67 Itgbl1 Gm10439 Cpa4 Slco5a1 Adprhl1 Trp63 Asb14 Serpina6 Rasgrp3 Rnase6 Skint11
Ntan1 Avpr1a Fbxo16 Or1p1c Tcf19 Adam19 Polr3g Myh4 Tmem170b Or10ak13 Shcbp1 Gbe1 Trim34b Pcdha8 Tspan13 Serpinb9c Tspan15 Tbc1d8 Id2 Mfap3l Itpa Sp140l2 Parvb P2ry2 Cycs
Fyb1 Nqo1 Vmn1r48 Ndst4 Edn1 Ssxb2 Kif11 Prl7c1 Egln3 Tecrl Grhl3 Mylk4 Mboat2 Prr11 Bpnt1 2310009B15Rik Kif23 Ptn Slc4a4 Sypl2 Neil3 Slc6a6 Colq Lipg Hoxc12
Hspb2 Nr3c2 Prc1 Slc7a1 Mrpl46 Kif20a D930020B18Rik Itprip Hdac2 Khdc1a Zdhhc15 Map3k7cl Fsd2 Pcdha1 Fam171a2 Melk Olfr43 Ttk Pbx3 Galnt5 Scn4a Pcdhga10 Arl6ip1 Scara5 Tdpoz2
Or5d41 Serpina1a Zfp758 Obsl1 Prss3l Mrgpra9 Rnf149 Itga4 Mis18bp1 Pilrb2 Maff Pstpip2 Parpbp H2-DMa Arnt2 Pcdhgb4 Mospd1 Or2t49 1700031F05Rik Asb12 Bmp6 Bend6 Armc10 Bok Ppm1a
Gfra4 Hnf4a Rps6ka1 Mastl Capn3 E2f2 Gpr101 C1galt1 Phb1 Rpl37 Eif4e Prl3d3 Hmox1 Cenpm Grtp1 Top2a Sirpb1a Map2 Rgs13 Klhdc8a Tusc3 Kif5b Ccnb2 Or10al3 Cenpa
Or5al5 Doc2b Cdc25c Cdc20 Tmem37 Rap1gap2 Dhfr Or4a67 Msr1 Knstrn Stc1 Srgn Lonrf1 Cdhr1 Gpx2 Robo2 Chmp1b2 Ect2 Atg9b Or10p21 Ifnl2 Ndufa8 Or51aa2 Or10a49 Or4f14b
Zfp521 Sipa1l2 Clspn Pi15 Nherf2 Ccnf Mblac1 Ufsp1 Dhcr7 Tmem160 Mgst2 Uqcc6 Vmn2r22 Ceacam15 Phex E2f8 Larp4 Cisd1 Ankrd2 Kif22 Or2d3 Fn3krp Tmem117 Plcxd2 Tmem62
Cox20 Lpl Nptxr Cd34 Snrnp25 Kcnq4 Aqp5 Slc39a10 Ptgfr Laptm4a Heatr3 Pmvk Sema4d Naip6 Rad18 Slc39a1 Orm3 Serpina1b Sgcd Mphosph6 Nckap1l Tmem42 Oaz1 Raet1e Cab39
Paqr4 Qng1 Neto2 Cacng6 Rpl18a Smdt1 Zfp947 Zfp59 Reep1 Chst13 Hdac9 Or8g50 Alg10 Cdkn1c Alpk3 Gpha2 Necap1 Sike1 Prkg1 Rps27a Fabp5 Gdf11 Apol9b Dydc1 Isyna1
Padi3 Aurka Espl1 Ncapg Gnpat Cd28 Arhgdig Try10 Stil Pmaip1 Ptpn21 Cyp4a31 Or5w10 Bdh2 E2f7 Vmn2r94 Hspb7 Gen1 Taf10 Bub1b Zfp112 Lig1 Tmem184a Mcrs1 Dnase1l3
Prrg3 Fancb Popdc2 Tasp1 Gm5431 Ctxn3 Ttc5 Aspm Serpine2 Pygm Zfp541 Srgap1 Chek1 Or2n1c Mmp15 Pon3 Crlf1 Erln Anln Tmem95 Acadl Clic5 Fcgr4 Fgf5 Plagl1
Tle4 Myh6 Eef1g Txndc16 Tapbpl Gm15080 Cep55 Prr13 Idh1 Pgr Nrm Zfy1 Or10x1 Glis2 Ndc80 Mc4r Ckap2 Dusp13 Or1j16 Or55b3 Isg20 Cdip1 Lbh Ctf1 Creg2
Ginm1 Defb12 Nrep Cxcl16 Spag5 Pcdhga9 Tuba3b Kif15 Sox17 Ncaph Mmp13 Bcam Parp2 Lipn Ifitm6 Zwilch Slc16a2 Aspa Myh7b Edem2 Sack1b Vkorc1 Lypd6 Nek2 Zfp367
